Set: Gfi1b_OE_GDS4302_425_mouse_AMuLV (pro-B Abelson leukemia virus transformed) cell line
Species: Mus musculus (genes given as human orthologs)
Database: Harmonizome dataset GEO Signatures of Differentially Expressed Genes for Gene Perturbations
Study: GDS4302
Link: http://www.ncbi.nlm.nih.gov/geo/query/acc.cgi?acc=GDS4302
Set type: gene perturbation
Association: gene-gene associations by differential expression of gene A following perturbation of gene B
Measurement: gene expression by microarray

Increased expression (224):
AADACL4, ACSS2, ACTN1, ACTR3B, ADAM23, ADAP1, ADSS1, AGMAT, AGPAT2, AGTR1, ALDH1A1, ALOX5AP, ANGPTL4, ANKRD17, ATP1A1, ATP2A3, ATP6V0A1, B3GALT5, BCAR1, BHLHA15, BHLHE40, BRD8, CAMKK1, CAMSAP3, CASP6,
CCR10, CD300LF, CD4, CD55, CDC45, CDCA5, CFAP221, CFP, CHMP4C, CINP, CISH, CLDN15, CLDN18, CLIP3, CNBP, COL3A1, COL6A5, COPS3, CST7, CTIF, CTSD, CXCR5, CYB5R4, CYC1, CYP2W1,
CYTH4, DCLRE1A, DDC, DDX55, DHX30, DHX58, DLST, DNMT1, DTWD1, EEFSEC, EEPD1, EIF1B, ELOVL7, ENC1, EXOC5, FAN1, FGD2, GALNTL6, GFM1, GNA15, GOLM1, GRB7, GRN, GSDMA, GYS2,
HCRTR2, HEY2, HID1, HMCN1, HMOX1, HNF1B, HSBP1, ID2, IFI30, IFIH1, IFITM3, IKZF3, IL1R2, IRF8, IRS2, ISG20, JPH4, JUND, KDELR3, KHDC4, LAT2, LAX1, LCP2, LDLRAD3, LHFPL1,
LITAF, LMO2, LSP1, LSS, LYNX1, LYZ, MAGED1, MAST2, MB21D2, MBD3, MC1R, MC3R, MINDY1, MMP13, MRPL38, MS4A6A, MSH4, MTUS1, NADSYN1, NCF1, NEDD9, NEUROD6, NKRF, NOXRED1, ODAD1,
OR10G3, OR10S1, OR10Z1, OR4F6, OR51D1, P2RX1, PARP6, PDCD7, PGF, PIK3C3, PINX1, PIP5K1C, PLA2G2F, PLAA, PLPP4, PLXND1, PMVK, POLD4, PPP2R5B, PPP2R5D, PRAM1, PRDM1, PRL, PRRG4, PRSS46P,
PTGIR, PTGS1, PTPN22, PTPN6, RALGPS2, RAPGEFL1, RAVER1, RELT, REXO4, RILPL1, RNF2, RPL23, RPS6, RTN2, SAMD3, SCD, SEC24D, SEMA3B, SEMA3G, SEMA4A, SEMA6D, SEMA7A, SERTM1, SHC3, SLA,
SLC13A5, SLC17A3, SLC29A3, SLC43A3, SLC52A3, SLC66A1, SLCO4A1, SLPI, SMCHD1, SNAI3, SOD2, SORL1, SPEM2, SPIB, SRSF6, ST3GAL1, STRAP, STX1A, TATDN3, TBX19, THEMIS2, TIFAB, TMEM123, TMEM147, TMEM25,
TMEM63B, TMEM86A, TMUB1, TP63, TREM1, TRIB3, TTC14, TTC39A, TXNL4B, UBE2V1, VAT1L, VMA22, VNN1, VSIG2, WDR33, XBP1, ZAP70, ZCCHC24, ZDBF2, ZNF483, ZNF616, ZNF711, ZNF93, ZPR1

Decreased expression (254):
MYBL1, PLCE1, NEK6, KLHDC1, NBEAL1, GBP6, SESN3, CD36, CDON, PIPOX, HEYL, MPEG1, SEPTIN3, FH, GATD1, ZMYM6, STAP1, CXXC4, SUV39H1, FCRL1, ATP5F1A, CA4, TXLNG, RAB22A, GPR174,
NEFL, RAG2, FETUB, AKT1, TIGIT, PLEKHH2, DUSP4, TRPS1, STRN4, DUSP22, MGAT4A, ARSB, RGS18, MAPK1IP1L, SELENOI, SELL, CPM, ZNF260, LY9, MTAP, TTI1, NCAPG, PRORP, BOLL, TUBGCP3,
KIF5C, SLAMF9, ABCA1, RBMS1, ATP10A, BAZ2B, SETDB2, PTGER4, DRC8, MRPL55, DCLK1, ASB5, BMPR2, GNPTAB, HIPK2, RGS8, CSF1, OR4N2, KYNU, ZIC1, HOOK3, GNG2, LPAR6, MYOF, STAM,
AQP9, MAOA, NQO2, TRIM29, TP53INP1, MRPL32, DYRK1B, LRRC4C, PRPSAP2, MRPL49, TNFRSF19, LOC102723475, GPAM, ACSM3, CFL1, LPXN, LMTK3, TRAF2, PLCH1, SCP2, RBM3, CD53, PDHB, LRRC2, PDILT,
PLEKHG3, CA5B, CARD6, ACBD5, IL18RAP, PSMA5, SERPINB1, ITIH2, RGS2, KDM5D, NCCRP1, NECTIN3, GALNS, ARAP2, GLIPR1L1, TBPL1, DCTN4, STRN3, BTLA, DCN, ASPH, COMMD8, DENND5B, MRAP2, EMP1,
COX18, CYSLTR1, FGGY, MRC1, SNX29, MPZL2, LYPLA1, TTC12, STARD7, ATP2C1, SIPA1L3, COL28A1, NCOR2, TUT4, OR2AG2, PIGU, SH2D4B, KYAT3, OR2W1, YJU2, HERC3, MCOLN2, ZNF608, CHRM5, PTGFR,
COBLL1, LRRC7, COQ6, RUFY1, VWA1, ARHGAP25, ZBTB37, RDH10, ARRDC3, PPM1K, DNAH5, NDUFA7, OCA2, CRHBP, RRAGD, P2RY10, ACAD8, PRKAB2, CCDC87, ACSL1, TRPC4, SGK1, EPHB3, FGL2, RAB43,
FGD6, ZMAT5, NFKBIB, MKRN2, PRKD3, C1R, EVL, AFP, ZNF786, SLC49A4, TRPA1, CTSS, GAPDH, ERVFRD-1, UBE2J2, PTK2, GRIN3A, DRAP1, GNB4, SAFB2, CD82, IL10RB, LDHB, ADCY9, CASP1,
TXNDC16, MAP3K5, P2RY13, P4HA1, HACD4, SUCLG1, SLC44A2, MACC1, SLC39A6, AGPAT3, TTC39B, SLC37A3, GP9, PSMB3, LY96, CLRN2, RAB19, IL33, VIM, GNL1, COP1, SCN8A, CYB5B, RBM8A, EHD2,
TRIP11, TDRD1, NR1H3, LAMC1, ARID5B, RCBTB1, TNKS2, LOC81691, HCN4, SPEG, RGS16, PRNP, JUN, PLOD2, SLC38A10, IRF4, MCC, SSH2, COPS8, GIMAP4, DOCK10, REL, RNASEH1, ARHGEF33, SFR1,
TFRC, SLAMF6, ST8SIA4, B4GALT5
